Organism: Homo sapiens
Source: Harmonizome dataset Tahoe Therapeutics Tahoe 100M Perturbation Atlas
Set type: drug perturbation
Association: gene-drug perturbation associations by differential expression of gene following drug perturbation
Measurement: gene expression by RNA-seq

Increased expression (100):
EFNA5, NAMPT, CDH11, RACK1, TMSB10, RPL26, RPL23, TRIO, RPS12, RPS3, HSP90AB1, RPL3, ASPH, RPL12, HSP90AA1, TXNRD1, EEF2, CXCL8, RPS4X, RASSF8, CYP1B1, NEK7, BASP1, MYOF, NPM1,
TPI1, EPB41L3, NAP1L1, MT2A, KYNU, ZEB2, GRAMD1B, SPTBN1, TNFAIP3, GPRC5A, RPL11, RPL18, SLC25A5, PSD3, EZR, CTSC, TFPI2, CD109, COL4A5, ELL2, PRRC2C, RGS2, DCBLD2, RTN4, RPS17,
INHBA, LDHA, FLNB, B2M, GDA, PYGL, PDLIM5, MFF, RPL4, DDIT4, TOP2A, SERPINB2, NQO1, TGFBR1, SRGAP1, RPL17-C18orf32, NPAS2, SLC2A3, RPS19, RPL37, RPL9, RAI1, SLC38A2, YBX1, FTL,
RPL30, TPM3, NACA, RAB3B, TGFBI, DUSP4, SAMD4A, ENAH, CALM1, RPLP0, PTPN12, DDX5, RPL36, ANXA1, PJA2, RPL37A, HSPA8, YBX3, LAMC1, ARRDC3, TFPI, KRT19, RPS4Y1, BCAR3, LIMCH1

Decreased expression (100):
- PDE4D (phosphodiesterase 4D)
- HSP90B1 (heat shock protein 90 beta family member 1)
- PDE3A (phosphodiesterase 3A)
- CDH13 (cadherin 13)
- NALF1 (NALCN channel auxiliary factor 1)
- GAPDH (glyceraldehyde-3-phosphate dehydrogenase)
- DPP10 (dipeptidyl peptidase like 10)
- HSPA5 (heat shock protein family A (Hsp70) member 5)
- TPT1 (tumor protein, translationally-controlled 1)
- PLEKHA5 (pleckstrin homology domain containing A5)
- AGAP1 (ArfGAP with GTPase domain, ankyrin repeat and PH domain 1)
- HERC4 (HECT and RLD domain containing E3 ubiquitin protein ligase 4)
- RPS23 (ribosomal protein S23)
- ZC3HAV1 (zinc finger CCCH-type containing, antiviral 1)
- P3H2 (prolyl 3-hydroxylase 2)
- CUX1 (cut like homeobox 1)
- P4HB (prolyl 4-hydroxylase subunit beta)
- RPL38 (ribosomal protein L38)
- RPL35A (ribosomal protein L35a)
- WARS1 (tryptophanyl-tRNA synthetase 1)
- PTPRM (protein tyrosine phosphatase receptor type M)
- NBEAL1 (neurobeachin like 1)
- DHRSX (dehydrogenase/reductase X-linked)
- RPS25 (ribosomal protein S25)
- ASH1L (ASH1 like histone lysine methyltransferase)
- RPL7A (ribosomal protein L7a)
- INTS6 (integrator complex subunit 6)
- CD55 (CD55 molecule (Cromer blood group))
- PITPNC1 (phosphatidylinositol transfer protein cytoplasmic 1)
- RABGEF1 (RAB guanine nucleotide exchange factor 1)
- HLA-B (major histocompatibility complex, class I, B)
- RAD51B (RAD51 paralog B)
- VIM (vimentin)
- RBMS3 (RNA binding motif single stranded interacting protein 3)
- PDIA3 (protein disulfide isomerase family A member 3)
- DENND1A (DENN domain containing 1A)
- AUTS2 (activator of transcription and developmental regulator AUTS2)
- TTC28 (tetratricopeptide repeat domain 28)
- RPS6 (ribosomal protein S6)
- RPS15 (ribosomal protein S15)
- RPS29 (ribosomal protein S29)
- VCL (vinculin)
- CAMTA1 (calmodulin binding transcription activator 1)
- CADM2 (cell adhesion molecule 2)
- MDM2 (MDM2 proto-oncogene)
- RPS13 (ribosomal protein S13)
- SQSTM1 (sequestosome 1)
- S100A10 (S100 calcium binding protein A10)
- RPS21 (ribosomal protein S21)
- PRELID2 (PRELI domain containing 2)
- XYLT1 (xylosyltransferase 1)
- MAP7 (microtubule associated protein 7)
- POLR2A (RNA polymerase II subunit A)
- TENM3 (teneurin transmembrane protein 3)
- PDE10A (phosphodiesterase 10A)
- HILPDA (hypoxia inducible lipid droplet associated)
- FUS (FUS DNA/RNA binding protein)
- AEBP2 (AE binding protein 2)
- CANX (calnexin)
- RAB1A (RAB1A, member RAS oncogene family)
- PPIB (peptidylprolyl isomerase B)
- PRKN (parkin RBR E3 ubiquitin protein ligase)
- ACTG1 (actin gamma 1)
- IFIT3 (interferon induced protein with tetratricopeptide repeats 3)
- PCDH15 (protocadherin related 15)
- FNDC3A (fibronectin type III domain containing 3A)
- GNGT1 (G protein subunit gamma transducin 1)
- RPS16 (ribosomal protein S16)
- VDAC1 (voltage dependent anion channel 1)
- PLCB1 (phospholipase C beta 1)
- RPS24 (ribosomal protein S24)
- RPS11 (ribosomal protein S11)
- NCKAP5 (NCK associated protein 5)
- RPS10 (ribosomal protein S10)
- COL5A2 (collagen type V alpha 2 chain)
- SCFD1 (sec1 family domain containing 1)
- MAP4K4 (mitogen-activated protein kinase kinase kinase kinase 4)
- ATRX (ATRX chromatin remodeler)
- GFPT1 (glutamine--fructose-6-phosphate transaminase 1)
- SVIL (supervillin)
- ADARB2 (adenosine deaminase RNA specific B2 (inactive))
- ZNFX1 (zinc finger NFX1-type containing 1)
- FNIP1 (folliculin interacting protein 1)
- AGR2 (anterior gradient 2, protein disulphide isomerase family member)
- RPL28 (ribosomal protein L28)
- ASCC3 (activating signal cointegrator 1 complex subunit 3)
- RPLP2 (ribosomal protein lateral stalk subunit P2)
- N4BP2L2 (NEDD4 binding protein 2 like 2)
- USP34 (ubiquitin specific peptidase 34)
- VTI1A (vesicle transport through interaction with t-SNAREs 1A)
- KPNB1 (karyopherin subunit beta 1)
- CALR (calreticulin)
- KIAA0825 (KIAA0825)
- PAIP2 (poly(A) binding protein interacting protein 2)
- ZCCHC7 (zinc finger CCHC-type containing 7)
- HSPA9 (heat shock protein family A (Hsp70) member 9)
- PTMA (prothymosin alpha)
- IFIH1 (interferon induced with helicase C domain 1)
- CTNND2 (catenin delta 2)
- LSAMP (limbic system associated membrane protein)

Gene set: Diammonium Glycyrrhizinate_NCI-H460
Diammonium Glycyrrhizinate perturbation in NCI-H460 cell line (Tahoe Therapeutics)
